Organism: Mus musculus
Source: Enrichr library RummaGEO DrugPerturbations 2025
Set type: genes differentially expressed after treatment with a drug or compound
Resource: https://rummageo.com/

Up-regulated or higher (250):
Crcp, SLCO1B3, Krt7, Ferry3, Or2d2, Lrrtm2, Katna1, Ptcra, Bbs1, Ca5b, Papss2, Disc1, Nr1h4, Nxnl2, Riiad1, Sepsecs, Dram2, Cep152, Rttn, Thsd4, Ccdc82, Gpn1, Ces5a, Gucy1a2, Cyp4x1,
Pak2, Rsph4a, Dlx6, Gimap8, Pcsk2, Ccdc66, Kcnq3, Kl, Lyrm4, Ccdc62, Pla2g12a, H2ac1, Pdzk1, Itgb6, Nudcd1, Pou3f1, Cdkal1, Shank1, Gadd45b, Exosc2, Zup1, Kyat3, Foxp2, Prdm11, Zfp280d,
Ucn, Gstt1, Aatf, Klhl3, Cnot4, Omg, Kdm6a, Cimip5, Slc20a1, Dll1, Lrrc9, Slc25a27, Rpl29, Nipal2, Cept1, Slc6a18, Slc13a1, Usp40, Gramd1c, Dtx4, Utp14a, Rbms3, Ttc39b, Unc13d, Prune2,
Tmem217b, Msantd2, Ly86, Phkg1, Dpp10, Mmp12, Slc38a11, Noct, Alpk2, Glb1l2, Chordc1, Nmt2, Trim24, Abcc2, Mpp3, Aff2, Alas1, Ddt, Nipal1, Zar1, Fmo2, Matr3, Chd1l, SLCO6A1, Fgd4,
Nadk, Fam133b, Rock2, Tcf7l2, Gngt2, Mrpl48, Nedd9, Sbk1, Gpr37, Cox14, Pou1f1, Smim40, Psmc6, Pclaf, Ggnbp2, Ifnk, Surf6, Ccdc184, Fam110c, Pde4b, Gng4, Insrr, ZNF582, LOC124904660, Npffr1,
Ormdl3, Arl3, Sult1a1, Dmac2l, Rbm25, Haus8, Sall1, Ginm1, Naa16, Synpo, Fgf5, Cyb5a, Txlng, Kcnab1, Eif2a, Vps37b, Vrk1, Gadd45a, Mterf4, Borcs7, Ccnd1, Hnrnpr, Six2, Mpc1, Sqle,
Rad51b, Rarb, Gsap, Jakmip2, Rock1, Rhbdd2, Ccdc68, Mad2l1, Cobl, Vps50, Grk4, Acad9, Tmx1, Trat1, Usp1, Abcd2, Insyn2a, Edil3, Ap1s3, Rbm6, Nr6a1, Psma3, Pdp2, Usp50, Srsf5,
Mad1l1, Bcl2, Gab3, Cacna2d3, Pou5f2, Ect2, Klhl1, Angptl1, Ikbke, Amelx, Pbdc1, Tsku, Abi2, Lrrtm1, Cldn19, Taf1d, Maip1, Klhl25, Hacd1, Pkib, Picalm, Galnt11, Cdr2, Eaf2, Cwf19l2,
Paip1, Shroom1, Klhl33, Stambpl1, Tra2a, Abra, Apba1, Slc16a12, Upp2, Asphd1, Muc6, Ybx3, Zfp488, A1bg, Mthfs, Setd4, Rapgef4, Triml1, Nr1i2, Cdx4, Acss3, Slc7a11, St6galnac2, Tulp1, Epsti1,
Churc1, Shcbp1, Nup210l, Por, Or10c1, Eif2ak2, Cbr1, Slc23a2, Ahr, Terf1, Cd34, Asb18, Cndp1, Dlg4, Kcnt2, Dcun1d1, Timm8a1, Ssbp2, Morc3, Dpysl2, Esr1, Myh8, Snx6, Gpr26, Cyp39a1

Down-regulated or lower (1232):
2510039O18Rik, 4833439L19Rik, Aadat, Abca4, Abcb8, Abcg2, Abcg5, Abcg8, Abhd14b, Abhd15, Abhd16a, Abhd17a, Abl2, Acaa2, Acads, Ackr5, Acot8, Acox2, Acox3, Acp5, Acsf2, Acsf3, Acsm3, Actn1, Actr1b,
Acvr2b, Adamts18, Adap2, Adcyap1, Adgra2, Adgra3, Adgrv1, Adh4, Adh7, Adipor1, Adipor2, Adnp2, Adora1, Adra1d, Agpat2, Ahcyl2, Ahdc1, Aifm2, Ak4, Akr7a5, Akt1s1, Aldh2, Aldh5a1, Alg6, Alpl,
Amer1, Amfr, Amigo3, Amn1, Ampd1, Angptl3, Ankrd46, Ankrd50, Ankrd52, Ap2a1, Ap2b1, Ap2s1, Ap3s2, Ap5b1, Ap5s1, Apln, Apoa1, Apoa2, Apob, Apoc1, Apoc3, Apoc4, Apoe, Apoh, Apom,
Aqp1, Aqp11, Aqp4, Aqp9, Arap1, Arf3, Arf5, Arf6, Arfgap3, Arhgap35, Arhgdia, Arhgef10l, Arhgef18, Arhgef9, Arid5b, Arl10, Arl2, Arl6ip1, Armh4, Arrdc3, Arsa, Asb7, Atf5, Atf6, Atf7,
Atg16l2, Atg2a, Atm, Atmin, Atoh8, Atox1, Atp1a1, Atp1a3, Atp23, Atp5f1a, Atp5f1b, Atp5f1c, Atp5f1d, Atp5mc3, Atp5po, Atpsckmt, Atrnl1, Atxn10, Atxn1l, Atxn2l, Avpr1a, B2m, B4galt5, B4gat1, Bace1,
Bag4, Baiap2l1, Bbln, Bckdha, Bcl2l13, Bcl2l2, Bcl6, Bcorl1, Bgn, Birc6, Bmp4, Bok, Borcs8, Bri3bp, Brpf3, Brwd1, Brwd3, Btc, C1ql4, C2cd3, C6, C8a, C8b, Cabyr, Cacna1a,
Cad, Cadm4, Calcoco1, Calcr, Calhm4, Calm1, Calm3, Caln1, Cand1, Capn8, Caps2, Cbarp, Cblc, Cbx5, Ccdc142, Ccdc157, Ccdc169, Ccdc60, Ccdc71, Ccdc8, Ccdc93, Ccn1, Cd101, Cd151, Cd3d,
Cd40, Cd81, Cd99l2, Cdc37, Cdc42bpb, Cdc42ep1, Cdc42se1, Cdc50b, Cdh5, Cdk2ap2, Cds2, Cebpa, Cenpb, Cep350, Cfap100, Cfap20dc, Cfl1, Chad, Chchd10, Chchd2, Chd4, Chdh, Chka, Chmp7, Chpt1,
Chrd, Chrm3, Chrna2, Chst12, Chst7, Cib3, Cic, Cideb, Cimap1b, Clcn2, Cldn1, Cldn12, Cldn2, Cldn3, Clec14a, Clic4, Clmn, Clpb, Clptm1, Clrn1, Cluh, Cmtm4, Cmtm6, Cmtr1, Coa5,
Cog1, Col14a1, Col18a1, Col27a1, Col4a1, Col4a2, Col5a3, Comt, Cops7b, Coq7, Coq9, Cotl1, Cox19, Cox5a, Cox6a1, Cox8a, Coxfa4, Cpeb4, Cpn2, Cpsf1, Cpsf4, Cptp, Creb3l1, Creg1, Creld1,
Crim1, Crlf2, Crtap, Crtc1, Cryz, Csad, Csnk1g1, Csnk1g2, Csnk2b, Cspg5, Scp2, Ctdsp2, Ctns, Ctsa, Ctsb, Ctsd, Ctsz, Cul2, Cyc1, Cygb, Cpn1, CYP21A2, CYP2F1, Cyp2u1, Cyp4b1, Cyp4v3,
Cyp7b1, Cyp8b1, Cyren, Dag1, Dalrd3, Dbndd1, Dcaf12, Dctn1, Dctn2, Ddah1, Ddit4l, Ddost, Ddx28, Ddx39b, Dennd11, Dennd4a, Deptor, Derl3, Desi1, Dhcr24, Dhrs1, Dhx34, Dipk2a, Dnaaf5, Dnajc28,
Dnase1l3, Dnase2b, Dnmt3b, Dnpep, Dohh, Dot1l, Dph1, Dpp6, Dpp7, Dpy19l1, Dpy19l3, Dspp, Dtx2, Dvl2, Dxo, Dync1h1, Dync2h1, Ece1, Ech1, Echdc2, Ecm1, Edf1, Eef2, Eef2k, Eeig1,
Efnb1, Ehhadh, Ei24, Eid2b, Eif3k, Eif4e2, Eif4ebp1, Eif4ebp2, Eif4h, Elob, Elof1, Elovl3, Emc3, Emilin1, Emilin2, Enah, Endog, Eng, Enho, Enpp5, Enpp6, Entpd2, Entrep1, Ep400, Hlf,
Epha1, Ephb4, Ephx2, Epn1, Eps8l2, Erln, Ermp1, Ern1, Ero1b, Esm1, Erf, Etfbkmt, Etnk1, Etnppl, Etv5, Ext2, Extl1, Fabp1, Fads6, Fahd1, Fam124b, Fam168a, Fam168b, Fam186a, Fam222a,
Fam53a, Fam53c, Fat1, Fat4, Fbrsl1, Fbxl14, Fbxl20, Fcgrt, Fcsk, Fem1b, Fer1l6, Fgf21, Fgfr3, Fhip1a, Fhip1b, Fitm1, Fitm2, Flad1, Flt3, Flt4, Fmc1, Fmn2, Foxa3, Foxk1, Foxo3,
Foxq1, Fth1, FTL, Fyco1, Fzd1, Fzd4, G6pdx, Gak, Galnt18, Gapdh, Gapdhs, Garin5a, Gatb, Gatc, Gatd3a, Gchfr, Gcn1, Gcnt4, Gdf2, Get4, Gfer, Ghitm, Gli1, Gltpd2, Gm527,
Gna12, Gna13, Gnai2, Gnai3, Gnas, Got2, Gp5, Gpaa1, Gpc1, Gpihbp1, Gpr137, Gpr146, Gpr155, Gpr183, Gpx1, Grem2, Grk1, Grpel2, Gse1, Gsk3b, Gtf2ird1, Gtf3c1, Gtpbp1, Gtpbp6, Gucd1,
H2ac19, H6pd, Hao1, Hapstr1, Has2, Hc, Hcfc1r1, Hcrtr2, Hebp2, Hectd1, Hectd4, Herc2, Hexa, Hgfac, Hic2, Hif1an, Higd2a, Hipk1, Hipk2, Hmga1, Hmgcs2, Hmgn3, Hmgn5, Hnf1a, Hnmt,
Hnrnpl, Homez, Hook2, Hook3, Hpcal4, Hps1, Hpse2, Hras, Hs2st1, Hsd11b1, Hsd17b11, Hsd17b14, Hsd17b4, Hspa1a, Hyal2, Hycc2, Iah1, Icmt, Id2, Id4, Ido1, Ier2, Ier5l, Ifngr2, Imp3,
Igfbp4, Igfbp7, Igsf23, Igsf8, Ihh, Ikbip, Ikbkg, Il18rap, Il1rap, Il21r, Il4ra, Ilf2, Ilrun, Inhbc, Inhbe, Ino80d, Ints10, Ints15, Irf2bp1, Irf2bpl, Irf6, Irgq, Islr, ISOC2, Itm2b,
Itm2c, Iws1, Jade2, Jag1, Jund, Kat6a, Kat6b, Katnip, Kcnc3, Kcnip4, Kcnj8, Kctd15, Kdelr2, Kdm4b, Kdr, KIAA1958, Kif26a, Kifc3, Klhdc3, Klhdc7a, Klhl11, Klhl24, Klk11, Kmt2a, Kmt2c,
Kmt2b, Kndc1, Kpna6, Krt23, Krt8, Lad1, Lama3, Lama5, Lamp1, Laptm4b, Laptm5, Lasp1, Lcmt2, Lcor, Ldah, Ldb1, Ldhb, Leng8, Lfng, Lgr4, Lhfpl2, Lin7a, Lmf1, Lmtk2, Lnpep,
Lonp2, Lrat, Lrfn4, Lrig1, Lrig3, Lrp1, Lrp10, Lrp5, Lrrc10b, Lrrc3, Lrwd1, Lsm11, Lta4h, Ltbp4, Ltbr, Luzp1, Lyrm2, Macrod1, Maml1, Man2b2, Map1lc3a, Map2k7, Map3k10, Map3k11, Map3k2,
Map6, Map7d1, Mapk1ip1l, Mapk8ip3, Mapkapk2, Marchf2, Marchf8, Mars1, Mas1, Mast1, Mast4, Mbd2, Mbd3, Mboat1, Mboat7, Mcm10, Mcoln1, Mdh1, Mecp2, Med11, Med13, Med22, Mgll, Mgst1, Micall1,
Mideas, Midn, Mief1, Mief2, Mif, Mims1, Mims2, Mip, Mlec, Mlf2, Mllt1, Mmp15, Mmp9, Mnt, Mob1b, Morn1, Moxd1, Mpdu1, Mpp4, Mrpl12, Mrpl2, Mrpl4, Mrpl53, Mrps18a, Mrps24,
Mrps28, Msi2, Msrb1, Mta1, Mtch1, Mtcl2, Mtcp1, Mtfr1l, Mtmr7, Mtmr9, Mtnr1a, Mtor, Mtrfr, Mtx3, Mxd4, Mycl, Mymx, Myo10, Myo1e, Myo9b, Naa80, Nab2, Nabp1, Nacc1, Nagpa,
Narf, Nars2, Natd1, Nbas, Ncbp2as2, Ncor2, Ndnf, Ndrg3, Ndufa11, Ndufa12, Ndufa2, Ndufa3, Ndufa6, Ndufa8, Ndufa9, Ndufaf8, Ndufb11, Ndufb5, Ndufb9, Ndufs7, Ndufv3, Nectin2, Nelfcd, Nemp1, Neurl2,
Nfatc1, Ngfr, Nhej1, Nhlrc4, Nhsl1, Nhsl3, Nicn1, Ninj1, Nisch, Nkd1, Nop16, Notch1, Nox4, Cnp, Nr1d1, Nr2f6, Nr3c2, Nrg3, Nsd1, Nsmce3, Ntng2, Nubp2, Nudt14, Nudt7, Nuggc,
Nup214, Ocel1, Odad3, Ogdh, Oit3, Olfm1, Olfm2, Onecut1, Optn, OR11L1, OR6J1, Os9, Oscar, Osgin1, Ost4, Oxa1l, Pabir1, Pak6, Paqr7, Paqr9, Pard3, Pard3b, Pcbp1, Pcbp4, Pcdh1,
Pcdh12, Pcdha6, Pcdhgc3, Pcgf2, Pcnx1, Pcnx3, Pcsk6, Pcyox1, Pdcd6, Pdpr, Pdxk, Pdzd8, Peak1, Pebp1, Peds1, Perp, Pex11a, Pex11g, Pex14, Pex16, Pex26, Pex39, Pfdn1, Pfkfb2, Pfn1,
Pgam1, Pgcka1, Pglyrp2, Pgm5, Pgp, Phf10, Phlda2, Phldb3, Phyh, Pi4ka, Piezo1, Pigk, Pink1, Pkdcc, Pkdrej, Plcxd2, Pld3, Plec, Plekha1, Plekhb1, Plekhb2, Plekhf1, Plekhg6, Plekhm1, Plekhm2,
Plin2, Plin3, Plin5, Pllp, Plod1, Plpp3, Plppr3, Pltp, Plvap, Plxna1, Plxnb2, Pm20d2, Pnpla6, Pnpla7, Podxl, Pogk, Polr2a, Polr2h, Polr2j, Polrmt, POM121C, Pou3f4, Ppara, Ppm1f, Ppm1l,
Ppp1ca, Ppp1r15b, Ppp1r3c, Ppp1r3f, Ppp2r1a, Ppp6r1, Ppt2, Prdm2, Prdx2, Prdx5, Prelid1, Prelp, Prickle3, Prkaa2, Prkcsh, Pkd1, Prnp, Prokr2, Prpf4, Prpf6, Prrc2a, Prss23, Prxl2a, Psd3, Psma4,
Psmd8, Ptbp3, Ptcd1, Ptdss1, Ptk6, Ptpmt1, Ptpru, Pttg1ip, Pxdn, Pygo2, Pyurf, R3hdm4, R3hdml, Rab11fip4, Rab1a, Rab1b, Rab22a, Rab36, Rab4a, Rab5b, Radil, Rag2, Rap1gap, Rara, Rassf3,
Rbbp4, Rbm14, Rbm33, Rcan2, Rcn3, Rcor1, Rdh5, Rec8, Rest, Retreg2, Retsat, Rexo1, Rfxap, Rgl3, Rgp1, Rgs9bp, Rhou, Ric8a, Rimbp2, Ripor1, Rita1, Rlf, Rmi2, Rmnd5a, Rnase12,
Rnase13, Rnaseh2c, Rnasek, RNASET2, Rnf103, Rnf126, Rnf130, Rnf152, Rnf186, Rnf187, Rnf19a, Rnf223, Rnf31, Rpl18, Rpl23a, Rpl35, Rplp1, Rps21, Rps29, Rsph14, Rusc2, Rxra, Ryr3, S100a1, S1pr1,
Sall2, Samd4b, Sash1, Scaf4, Scamp1, Scand1, Scara5, Scarb1, Sdha, Sdr9c7, Sec16a, Sec22c, Sec24d, Selenop, Sema4f, Sema5b, Sema6a, Septin10, Septin11, Serac1, Serinc2, Serinc5, Serpina12, Serpina7, Serpina9,
Serpinf1, Serpinh1, Sertad2, Sf3a1, Sft2d2, Sgcg, Sgpp1, Sh2d5, Sh3d19, Shisa9, Shprh, Shtn1, Six6, Slc12a4, Slc12a5, Slc15a5, Slc16a11, Slc16a13, Slc17a5, Slc18a1, Dda1, Slc22a7, Slc24a5, Slc25a39, Slc26a2,
Slc29a3, Slc2a2, Slc30a4, Slc31a2, Slc35b2, Slc35d1, Slc35d2, Slc35e3, Slc38a12, Slc38a3, Slc39a11, Slc39a3, Slc39a4, Slc39a8, Slc39a9, Slc3a2, Slc43a2, Slc44a1, Slc45a4, Slc49a4, Slc60a1, Slc61a1, Slc66a1, Slc6a15, Slc6a16,
Slco1c1, Slco5a1, Slx9, Smad6, Smarcc2, Smg8, Smim12, Smlr1, Smpd1, Snap47, Sntg2, Snx18, Snx29, Sod1, Sod3, Sowahb, Sox18, Sp1, Sp8, Sparc, Spata2l, Spata3, Spen, Spint2, Spon2,
Sppl2b, Spred2, Spryd4, Sptb, Srf, Srpx2, Srrm2, St6galnac6, Stard10, Steap3, Stk36, Stom, Stx1b, Styxl1, Sucnr1, Suds3, Sugp2, Sun2, Suox, Surf4, Susd4, Sympk, Syne1, Syne2, Syne3,
Synm, Syt13, Tacc1, Tacr1, Taldo1, Tas2r138, Tbc1d16, Tbx4, Me1, Tcf25, Tctn3, Tedc2, Tenm1, Tet3, Tfdp2, Tfip11, Tfr2, Tgfa, Tgfbi, Tgif1, Tgm1, Thap7, Thtpa, Timm13, Timm29,
Timp2, Tle2, Tle5, Tm2d2, Tmbim6, Tmc7, Tmem109, Tmem115, Tmem127, Tmem131l, Tmem134, Tmem158, Tmem184a, Tmem19, Tmem203, Tmem205, Tmem238, Tmem253, Tmem259, Tmem59, Tmem61, Tmem67, Tmem88, Tmx4, Tnks,
Tnrc18, Tnrc6b, Tom1l2, Topors, Tpbgl, Tpgs1, Tpp1, Tppp, Tpst2, Trappc10, Trdmt1, Trim32, Trim72, Trip6, Trmt44, Tsc22d1, Tshb, Tspan14, Tspan18, Tspan2, Tspan31, Tspan33, Tspan7, Tspan9, Tspo,
Ttbk2, Ttc36, Ttc39c, Ttc7, Ttc7b, Ttc9, Ttll1, Ttll11, Ttr, Tuba1b, Tulp4, Txndc15, Tymp, Ubald2, Ube2i, Ubr4, Uck1, Uckl1, Uggt1, Ugp2, Ugt3a1, Unc119, Unc119b, Uprt, Uqcr10,
Uqcr11, Uqcrc1, Uqcrq, Usb1, Usf3, Usp10, Usp9x, Uvssa, Vac14, Vamp1, Vapb, Vcl, Vkorc1, Vmac, Vmo1, Vps13c, Vps13d, Vps26b, Vps8, Vsnl1, Vstm4, Vti1a, Wasf2, Wdfy3, Wdr19,
Wdr7, Wdr83os, Whrn, Wipi1, Wipi2, Wnk4, Wnt16, Wnt2b, Wsb2, Wwc1, Xpnpep1, Yif1b, Yipf2, Zbtb12, Zbtb33, Zbtb39, Zbtb43, Zbtb48, Zbtb49, Zbtb7a, Zbtb7c, Zc3h12c, Zfhx2, Zfhx4, Zfp217,
Zfp316, Zfp346, Zfp36l2, Zfp518b, Zfp526, Zfp574, Zfp592, Zfp628, Zfp664, Zfp667, Zfp704, Zfp771, Zfp787, Zfyve26, Zfyve27, Zgpat, Zhx2, Zkscan5, Zmpste24, ZNF174, ZNF707, ZNF831, Znhit1, Znrf1, Znrf2,
Zswim4, Zswim8, Zxdc, Zyg11a, Zyg11b, Zzef1

Gene set: GSE95685 2 V 0 TCPOBOP MOUSE
Study: GSE95685
